Organism: Homo sapiens
Source: ChEA3 benchmark signatures
Content: genes that go up after a single transcription factor is knocked out, knocked down or overexpressed (GEO study)

Genes (527):
ACLY, ACSL3, ACSL4, ACTB, ACTG1, ACTN4, ACTR2, ADAM9, ADD3, ADGRL2, AEBP1, AFAP1, AFF4, AGRN, AHR, AKR1C1, AKR1C2, ALCAM, ALDOA, AMIGO2, ANKRD17, ANXA1, ANXA2, AP2M1, APLP2,
APOD, APOL1, APP, ARF1, ARHGAP35, ARHGEF12, ARID5B, ARL5A, ARL6IP1, ASPH, ATF4, ATP1A1, ATP1B1, ATP2A2, ATP2C1, ATP5F1A, ATP5F1B, ATP6V1E1, B2M, BASP1, BATF2, BIRC6, BMP3, BSG, BST2,
BZW1, C1R, C1S, CA12, CA2, CADM3, CALM2, CALR, CALU, CANX, CAPRIN1, CAVIN1, CCDC80, CCL5, CCN1, CCN2, CCND1, CCPG1, CD164, CD248, CD44, CD47, CD59, CD63, CD68,
CD74, CD81, CD99, CDC42EP3, CDC50A, CDH11, CDH2, CDKN1A, CEMIP, CFB, CFL1, CHD4, CHI3L1, CHST6, CHSY1, CKAP4, CLIC4, CLMP, CLSTN1, CLTC, CNN3, COL1A1, COL1A2, COL4A2, COL5A2,
COL8A2, COPA, COPB2, CRIM1, CRYAB, CSDE1, CSNK1A1, CSRP1, CST3, CTNNA1, CTSB, CTSD, CTSL, CUL4B, CX3CL1, CXADR, CXCL11, CYB5B, CYP51A1, DAB2, DCTN1, DDX17, DDX24, DDX5, DDX6,
DHCR24, DIRAS3, DNAJA1, DPYSL3, DSP, DTX3L, DYNLL2, EFEMP1, EGFR, EID1, EIF3C, EIF4A1, EIF4G1, EIF4G2, EIF6, ELOVL5, ENG, EPB41L2, EPHA2, FADS1, FADS2, FAM107B, FBLN1, FBN1, FDFT1,
FGF23, FGF7, FGFR1, FKBP10, FLNA, FLRT2, FN1, FNDC3A, FOXC1, FSTL1, FTH1, FTL, FUS, G6PD, GALNT1, GALNT10, GANAB, GAPDH, GBP3, GJA1, GLG1, GLIPR1, GMFB, GNAS, GNB1,
GNG12, GNS, GPC4, GRINA, GRN, H1-0, H3-3B, HDGF, HDLBP, HERC3, HERC5, HHIP, HLA-A, HLA-B, HLA-C, HLA-E, HMGA1, HMGCS1, HMGN1, HNRNPA1, HNRNPA2B1, HNRNPC, HNRNPDL, HNRNPH1, HNRNPU,
HPS5, HSP90AA1, HSP90AB1, HSP90B1, HSPA5, HSPA8, HSPA9, HSPD1, HTRA1, HUWE1, HYOU1, IARS1, IDI1, IFI16, IFI27, IFI44, IFI44L, IFI6, IFIH1, IFIT1, IFIT2, IFIT3, IFITM1, IFITM3, IGFBP2,
IGFBP3, IGFBP4, IGFBP6, IGFBP7, IL11, IL6ST, IRF2BPL, ISG15, ITGA2, ITGA3, ITGA5, ITGB1, ITGB5, ITM2B, ITPRID2, KCNE4, KCTD12, KDELR2, KIAA0040, KRT17, KRT18, KRT7, KRT8, KTN1, LAMA5,
LAMC2, LAMP1, LAMP3, LAPTM4A, LDHA, LDHB, LGALS3BP, LGMN, LIMA1, LMAN1, LMO7, LPAR4, LRP10, LTBP2, LY6E, MACF1, MAGED1, MAP1B, MAP4K4, MAPRE2, MAT2A, MATR3, MBOAT7, MCFD2, MCL1,
MDK, MDM2, MET, METAP1, MGARP, MIA3, MME, MORF4L1, MRC2, MSMO1, MTPN, MTRNR2L1, MTRNR2L8, MX2, MYH9, MYL12A, MYL12B, MYL6, MYO1B, MYO1E, NAPSA, NAV1, NBL1, NBR1, NCAM1,
NCOA4, NCOA7, NCOR1, NCSTN, NDNF, NDST1, NDUFV3, NECTIN2, NFAT5, NFE2L1, NFE2L2, NHERF2, NIBAN2, NID1, NOMO1, NOMO2, NONO, NPM1, NPTN, NQO1, NT5E, NUCLEOLIN, NUDT4, NUFIP2, NUMA1,
OAS1, OAS2, OAS3, OASL, OLFML3, OS9, P4HA1, P4HB, PABPC1, PAPSS2, PARP9, PCDH7, PDE4D, PDIA3, PDIA4, PDIA6, PDLIM5, PDPN, PEAK1, PFN1, PGAM4, PGD, PGK1, PHACTR2, PHLDB2,
PICALM, PITX2, PKM, PLA2G4A, PLAT, PLAUR, PLEC, PLEKHH1, PLOD1, PLOD2, PLXNB2, PML, PNPT1, POLR2A, PON2, PPIA, PPIB, PRDX1, PRKAR1A, PRPF8, PRRC2A, PRRC2C, PRRX1, PRSS23, PSMD2,
PSME1, PSME2, PTEN, PTGDS, PTGS2, PTMA, PTP4A1, PTP4A2, PTTG1IP, PTX3, PXDN, QSOX1, RCN1, RDX, RGS4, RHOA, RHOBTB3, RIGI, RIMKLB, RND3, RNF10, RNF145, RPN1, RPN2, RPS6KA6,
RRBP1, RSAD2, RTN3, RTN4, SAMD9, SAMD9L, SAMHD1, SARAF, SC5D, SCARB2, SCG2, SDC4, SEC31A, SEC61A1, SEC62, SEPTIN6, SERINC1, SERPINA3, SERPINE1, SERPING1, SERPINH1, SESN3, SET, SF3B1, SH3D19,
SHC1, SHC4, SIPA1L1, SKP1, SLC15A3, SLC16A1, SLC16A3, SLC16A4, SLC22A5, SLC2A1, SLC3A2, SLC7A11, SLFN5, SMARCA5, SMCHD1, SOD2, SON, SPARC, SPART, SPTAN1, SQLE, SQSTM1, SRRM2, SSR1, ST13,
STARD4, STAT1, STAT6, STC1, STC2, STOM, SUCO, SULF1, SULF2, SUPT6H, SURF4, SYNJ1, TCF7L2, TEAD1, TES, TGFB1, TGFBI, TGFBR2, TGFBR3, TGM2, TIMP1, TIMP2, TIMP3, TLN1, TLR3,
TM4SF1, TM9SF2, TM9SF3, TMBIM6, TMED10, TMED2, TMEM50A, TMEM59, TMEM87B, TMSB4X, TNFRSF12A, TNPO1, TPI1, TPM2, TPR, TPT1, TRAM1, TRIM22, TRIM5, TSC22D1, TSPAN3, TUBB2A, TXNIP, TXNRD1, UBA1,
UBB, UBC, UBXN4, UCHL1, UGP2, UHRF2, USP9X, VCP, VIM, WDFY1, WDR1, WDR35, WNK1, WNT5A, XAF1, XRCC5, XRCC6, YME1L1, YWHAB, YWHAE, YWHAQ, YWHAZ, ZC3HAV1, ZFHX4, ZNF302,
ZNF532, ZPR1

Experiment: ZEB1 SIRNA CORNEA HUMAN GSE90489 RNASEQ UP
